# Erythromycin_KATO III

Organism: Homo sapiens
Source: Harmonizome dataset Tahoe Therapeutics Tahoe 100M Perturbation Atlas
Set type: drug perturbation
Association: gene-drug perturbation associations by differential expression of gene following drug perturbation
Measurement: gene expression by RNA-seq

Erythromycin perturbation in KATO III cell line (Tahoe Therapeutics)

Increased expression (100):
- CEACAM5 (CEA cell adhesion molecule 5)
- FTH1 (ferritin heavy chain 1)
- RPS6 (ribosomal protein S6)
- RPS2 (ribosomal protein S2)
- ITGB4 (integrin subunit beta 4)
- MAML2 (mastermind like transcriptional coactivator 2)
- TPI1 (triosephosphate isomerase 1)
- NFE2L1 (NFE2 like bZIP transcription factor 1)
- NCOR2 (nuclear receptor corepressor 2)
- SRRM2 (serine/arginine repetitive matrix 2)
- BCL2L1 (BCL2 like 1)
- PCBP2 (poly(rC) binding protein 2)
- TTYH3 (tweety family member 3)
- WWC1 (WW and C2 domain containing 1)
- CEACAM1 (CEA cell adhesion molecule 1)
- RPL21 (ribosomal protein L21)
- TPM3 (tropomyosin 3)
- PGAM4 (phosphoglycerate mutase family member 4)
- MUC1 (mucin 1, cell surface associated)
- RPS12 (ribosomal protein S12)
- VEGFA (vascular endothelial growth factor A)
- LAMA5 (laminin subunit alpha 5)
- DHX40 (DEAH-box helicase 40)
- PNN (pinin, desmosome associated protein)
- BAZ2A (bromodomain adjacent to zinc finger domain 2A)
- GBE1 (1,4-alpha-glucan branching enzyme 1)
- BCL9L (BCL9 like)
- CAPN5 (calpain 5)
- MT2A (metallothionein 2A)
- AKAP12 (A-kinase anchoring protein 12)
- LSR (lipolysis stimulated lipoprotein receptor)
- C6orf132 (chromosome 6 open reading frame 132)
- EGR1 (early growth response 1)
- SLC7A5 (solute carrier family 7 member 5)
- PHLDA1 (pleckstrin homology like domain family A member 1)
- SF3A1 (splicing factor 3a subunit 1)
- TMA7 (translation machinery associated 7 homolog)
- VIM (vimentin)
- CYP3A5 (cytochrome P450 family 3 subfamily A member 5)
- BRD4 (bromodomain containing 4)
- FN1 (fibronectin 1)
- SRRM1 (serine and arginine repetitive matrix 1)
- CCNL1 (cyclin L1)
- TNRC18 (trinucleotide repeat containing 18)
- EEF1A1 (eukaryotic translation elongation factor 1 alpha 1)
- RPL4 (ribosomal protein L4)
- MINK1 (misshapen like kinase 1)
- SHB (SH2 domain containing adaptor protein B)
- UBE2C (ubiquitin conjugating enzyme E2 C)
- DCAF7 (DDB1 and CUL4 associated factor 7)
- DHFR (dihydrofolate reductase)
- CNOT3 (CCR4-NOT transcription complex subunit 3)
- KMT2D (lysine methyltransferase 2D)
- HDGF (heparin binding growth factor)
- PHC3 (polyhomeotic homolog 3)
- PPP1R15A (protein phosphatase 1 regulatory subunit 15A)
- UBA6 (ubiquitin like modifier activating enzyme 6)
- SERPINE1 (serpin family E member 1)
- SEPTIN9 (septin 9)
- SMYD3 (SET and MYND domain containing 3)
- TM9SF4 (transmembrane 9 superfamily member 4)
- TNS4 (tensin 4)
- RPS7 (ribosomal protein S7)
- SLC6A8 (solute carrier family 6 member 8)
- SREBF1 (sterol regulatory element binding transcription factor 1)
- TUBA1B (tubulin alpha 1b)
- BCL3 (BCL3 transcription coactivator)
- PDAP1 (PDGFA associated protein 1)
- EIF5B (eukaryotic translation initiation factor 5B)
- MMP24OS (MMP24 opposite strand)
- PDE10A (phosphodiesterase 10A)
- EIF4G1 (eukaryotic translation initiation factor 4 gamma 1)
- NUCKS1 (nuclear casein kinase and cyclin dependent kinase substrate 1)
- FOSL2 (FOS like 2, AP-1 transcription factor subunit)
- PRP4K (pre-mRNA processing factor kinase PRP4K)
- HMGN2 (high mobility group nucleosomal binding domain 2)
- ASPH (aspartate beta-hydroxylase)
- PITPNC1 (phosphatidylinositol transfer protein cytoplasmic 1)
- PRRC2A (proline rich coiled-coil 2A)
- ITGA3 (integrin subunit alpha 3)
- GPC6 (glypican 6)
- SSRP1 (structure specific recognition protein 1)
- FLNA (filamin A)
- NAP1L1 (nucleosome assembly protein 1 like 1)
- NHERF1 (NHERF family PDZ scaffold protein 1)
- SEC16A (SEC16 homolog A, endoplasmic reticulum export factor)
- TLN1 (talin 1)
- MKI67 (marker of proliferation Ki-67)
- GAK (cyclin G associated kinase)
- DST (dystonin)
- PABPN1 (poly(A) binding protein nuclear 1)
- ANKZF1 (ankyrin repeat and zinc finger peptidyl tRNA hydrolase 1)
- LENG8 (leukocyte receptor cluster member 8)
- PFKFB3 (6-phosphofructo-2-kinase/fructose-2,6-biphosphatase 3)
- EEF1G (eukaryotic translation elongation factor 1 gamma)
- CDC42BPB (CDC42 binding protein kinase beta)
- DLGAP4 (DLG associated protein 4)
- KDM6B (lysine demethylase 6B)
- RNF24 (ring finger protein 24)
- KDM5C (lysine demethylase 5C)

Decreased expression (100):
- HSPA5 (heat shock protein family A (Hsp70) member 5)
- HSP90B1 (heat shock protein 90 beta family member 1)
- LMO7 (LIM domain 7)
- EMP1 (epithelial membrane protein 1)
- ANXA2 (annexin A2)
- AGR2 (anterior gradient 2, protein disulphide isomerase family member)
- PDIA3 (protein disulfide isomerase family A member 3)
- GFPT1 (glutamine--fructose-6-phosphate transaminase 1)
- FGFR2 (fibroblast growth factor receptor 2)
- TPT1 (tumor protein, translationally-controlled 1)
- PGK1 (phosphoglycerate kinase 1)
- TMSB10 (thymosin beta 10)
- SLC7A11 (solute carrier family 7 member 11)
- CTNNB1 (catenin beta 1)
- HNRNPA2B1 (heterogeneous nuclear ribonucleoprotein A2/B1)
- SPTBN1 (spectrin beta, non-erythrocytic 1)
- KRT18 (keratin 18)
- IARS1 (isoleucyl-tRNA synthetase 1)
- GMDS (GDP-mannose 4,6-dehydratase)
- AHNAK (AHNAK nucleoprotein)
- CD2AP (CD2 associated protein)
- RAB1A (RAB1A, member RAS oncogene family)
- CANX (calnexin)
- EPCAM (epithelial cell adhesion molecule)
- POTEF (POTE ankyrin domain family member F)
- TMEM123 (transmembrane protein 123)
- ANXA1 (annexin A1)
- CEMIP (cell migration inducing hyaluronidase 1)
- EZR (ezrin)
- EIF1 (eukaryotic translation initiation factor 1)
- NDRG1 (N-myc downstream regulated 1)
- ARL6IP1 (ARL6 interacting reticulophagy regulator 1)
- COPB2 (coat protein complex I subunit beta 2)
- ASNS (asparagine synthetase (glutamine-hydrolyzing))
- MORF4L2 (mortality factor 4 like 2)
- WDR45B (WD repeat domain 45B)
- MBNL2 (muscleblind like splicing regulator 2)
- KDM3A (lysine demethylase 3A)
- S100A10 (S100 calcium binding protein A10)
- B2M (beta-2-microglobulin)
- SCD (stearoyl-CoA desaturase)
- AHR (aryl hydrocarbon receptor)
- TMSB4X (thymosin beta 4 X-linked)
- RRBP1 (ribosome binding protein 1)
- RPL35A (ribosomal protein L35a)
- RAD21 (RAD21 cohesin complex component)
- SLC38A1 (solute carrier family 38 member 1)
- FNDC3B (fibronectin type III domain containing 3B)
- LOC112694756 (uncharaterized LOC112694756)
- TES (testin LIM domain protein)
- HLA-E (major histocompatibility complex, class I, E)
- CALR (calreticulin)
- PTPRK (protein tyrosine phosphatase receptor type K)
- ACTN4 (actinin alpha 4)
- SEC31A (SEC31 homolog A, COPII component)
- RPL23 (ribosomal protein L23)
- P4HB (prolyl 4-hydroxylase subunit beta)
- S100A6 (S100 calcium binding protein A6)
- ACTG1 (actin gamma 1)
- SLC25A36 (solute carrier family 25 member 36)
- YWHAZ (tyrosine 3-monooxygenase/tryptophan 5-monooxygenase activation protein zeta)
- PDIA4 (protein disulfide isomerase family A member 4)
- KRT8 (keratin 8)
- TAX1BP1 (Tax1 binding protein 1)
- RAB2A (RAB2A, member RAS oncogene family)
- GAPDH (glyceraldehyde-3-phosphate dehydrogenase)
- AKAP13 (A-kinase anchoring protein 13)
- CTNNA1 (catenin alpha 1)
- TXNRD1 (thioredoxin reductase 1)
- KRT19 (keratin 19)
- ZCCHC7 (zinc finger CCHC-type containing 7)
- RPLP1 (ribosomal protein lateral stalk subunit P1)
- RPS24 (ribosomal protein S24)
- KLF5 (KLF transcription factor 5)
- HLA-C (major histocompatibility complex, class I, C)
- DDX5 (DEAD-box helicase 5)
- RNF213 (ring finger protein 213)
- EPS8 (EGFR pathway substrate 8, signaling adaptor)
- ARHGAP32 (Rho GTPase activating protein 32)
- MYOF (myoferlin)
- HSD17B12 (hydroxysteroid 17-beta dehydrogenase 12)
- ERO1A (endoplasmic reticulum oxidoreductase 1 alpha)
- FTL (ferritin light chain)
- GARS1 (glycyl-tRNA synthetase 1)
- LMAN1 (lectin, mannose binding 1)
- SNX9 (sorting nexin 9)
- ATXN1 (ataxin 1)
- HSPD1 (heat shock protein family D (Hsp60) member 1)
- HLA-A (major histocompatibility complex, class I, A)
- SPDYA (speedy/RINGO cell cycle regulator family member A)
- LYZ (lysozyme)
- TOP1 (DNA topoisomerase I)
- RPS25 (ribosomal protein S25)
- ZFAND3 (zinc finger AN1-type containing 3)
- IQGAP1 (IQ motif containing GTPase activating protein 1)
- EXT1 (exostosin glycosyltransferase 1)
- RPLP0 (ribosomal protein lateral stalk subunit P0)
- LPP (LIM domain containing preferred translocation partner in lipoma)
- TBL1XR1 (TBL1X/Y related 1)
- KLHL29 (kelch like family member 29)
